BABAM2
Homo sapiens, Harmonizome dataset CM4AI KOLF21J CRISPRi Gene Perturbation Atlas

BRISC and BRCA1 A complex member 2 (NCBI Entrez Gene Database, 9577)

Set type: gene perturbation
Association: gene-gene perturbation associations by differential expression of gene A following perturbation of gene B
Measurement: gene expression by RNA-seq

Increased expression (250):
NT5DC4, CXCL16, FCMR, CD160, IRX1, GALNTL5, LEP, SCG2, UCP1, ADH1A, OPRL1, SSTR3, SHCBP1L, TRIM74, SLC6A4, BSX, GJA10, SH2D6, OR10A3, DUXB, SLC46A2, NPAP1, IL22RA1, PRICKLE4, TRIM15,
PRSS41, DPEP2, ASB15, CACNG1, CLEC5A, RNF39, MAS1, ITIH1, NMUR2, RTP3, SLC22A7, NWD2, TMEM132C, SGCZ, GSTT2, RPEL1, GRP, ACVRL1, SOWAHB, LUM, NPIPA8, DYNLRB2, OXT, CDK13, ATOH1,
CPLX3, PODN, SPATA31G1, GRAP, GPR37L1, LY6K, UGT2B7, C15orf62, ABCA8, NDP, BEST3, GPR85, PLB1, DOK7, SMLR1, SPMIP11, SPMIP9, TEKTL1, WASL-DT, SMIM43, TEX55, ODAPH, CALHM5, SELE, ST6GALNAC2,
ZFP3, LYLDT1, FPR1, P2RY8, SRPX2, TPBGL, GJA3, HLF, CAMK1, ZACN, ALB, MYO7B, LIPJ, OAS1, APOBEC1, OVOL3, AMHR2, OLAH, GOLGA6L4, HPR, DAO, CHRD, PTPRH, OASL, NKAPL,
RETNLB, PLEKHS1, HSF4, MAGEB17, GPR50, PCDHGA3, TEX19, THBD, P2RX6, ZMYND10, KLK11, CDRT15L2, ITGB2, ITGB3, PRSS54, SMIM17, C2CD4B, MAB21L1, GCOM1, GRK1, KCNA6, ZNF703, ANKRD63, CT55, TBC1D10C,
SHOX2, HAVCR1, C11orf16, SPATA4, ANKRD66, CPA2, HS3ST6, OR3A1, GSTA2, GSTA1, ACSM1, ADRA1B, ANXA8, IL37, RASA4, IL26, ASCL1, ADAM18, CD22, LRRN4, WFDC11, TEX29, TEX26, GOLGA8Q, OR52N1,
SIDT1, TEX36, TRIM7, ALDH3A1, ZXDA, CARD9, AMER3, SLC25A31, VCAM1, ZBED6, APOL1, LAMP5, CETP, FOXF2, ADAM15, NXPH4, CHCT1, SRSF8, NOTCH4, CTSV, ABHD3, WIZ, NCR3LG1, PLPP5, OLFML2A,
GPC4, TMCO6, ZC3H11A, CTPS2, TTC5, RTCA, TMEM167B, MRM1, DPP6, NRM, CATSPERG, ABR, EPS8L2, SNX9, GLIPR1, KCNE4, POLM, EFNA3, KLHDC9, SLC39A9, EYA1, SCNN1D, MACIR, ARK2N, DMRT1,
PCDHGB4, METTL14, ALAD, ZC3H7B, C9orf40, LKAAEAR1, TRAF5, SCIN, PITX3, KCNE1, CMKLR1, NLRP7, SLC22A1, RAB11FIP1, DRICH1, NUTM1, GTSF1, HMOX1, CEP164, POMGNT1, VEZF1, ZNF618, MAP1LC3B, HSPB8, BCL9L,
ATP4A, PER2, RGS6, TMEM33, LCORL, C18orf54, FBXO3, VEPH1, TSR1, FAM167B, SCARF1, HACL1, PRKCG, DNAJC15, SMPDL3B, CARS1, GMIP, GPN2, FAXC, ZNF772, METAP1, CNPY3, CHST13, SCAMP3, PDCL2

Decreased expression (114):
- SLC17A7 (solute carrier family 17 member 7)
- FOXL2 (forkhead box L2)
- IFI6 (interferon alpha inducible protein 6)
- PTK6 (protein tyrosine kinase 6)
- EDN3 (endothelin 3)
- STT3A (STT3 oligosaccharyltransferase complex catalytic subunit A)
- RPIA (ribose 5-phosphate isomerase A)
- TBC1D26 (TBC1 domain family member 26)
- SIX1 (SIX homeobox 1)
- CRB1 (crumbs cell polarity complex component 1)
- TSKS (testis specific serine kinase substrate)
- TMPRSS15 (transmembrane serine protease 15)
- NRGN (neurogranin)
- CA1 (carbonic anhydrase 1)
- ETV7 (ETS variant transcription factor 7)
- SLC39A4 (solute carrier family 39 member 4)
- CCNB3 (cyclin B3)
- NOTUM (notum, palmitoleoyl-protein carboxylesterase)
- TMEM82 (transmembrane protein 82)
- IL32 (interleukin 32)
- NTRK1 (neurotrophic receptor tyrosine kinase 1)
- STYXL2 (serine/threonine/tyrosine interacting like 2)
- ALG10B (ALG10 alpha-1,2-glucosyltransferase B)
- MUCL3 (mucin like 3)
- PNMA6F (PNMA family member 6F)
- TPPP3 (tubulin polymerization promoting protein family member 3)
- CLDN15 (claudin 15)
- AMH (anti-Mullerian hormone)
- SAMD7 (sterile alpha motif domain containing 7)
- DUSP9 (dual specificity phosphatase 9)
- MT1M (metallothionein 1M)
- P2RX3 (purinergic receptor P2X 3)
- LOC107986837 (uncharacterized LOC107986837)
- SPMIP10 (sperm microtubule inner protein 10)
- C11orf42 (chromosome 11 open reading frame 42)
- HIF1A (hypoxia inducible factor 1 subunit alpha)
- ZP3 (zona pellucida glycoprotein 3)
- BTN3A3 (butyrophilin subfamily 3 member A3)
- MYL3 (myosin light chain 3)
- GRM5 (glutamate metabotropic receptor 5)
- CDK3 (cyclin dependent kinase 3)
- PELP1 (proline, glutamate and leucine rich protein 1)
- MACF1 (microtubule actin crosslinking factor 1)
- ALPK2 (alpha kinase 2)
- ADH5 (alcohol dehydrogenase 5 (class III), chi polypeptide)
- KHSRP (KH-type splicing regulatory protein)
- SLC6A11 (solute carrier family 6 member 11)
- FXN (frataxin)
- KLF11 (KLF transcription factor 11)
- ZNF774 (zinc finger protein 774)
- NARS2 (asparaginyl-tRNA synthetase 2, mitochondrial)
- SLC39A3 (solute carrier family 39 member 3)
- DHX32 (DEAH-box helicase 32 (putative))
- DNAJA3 (DnaJ heat shock protein family (Hsp40) member A3)
- TMED7 (transmembrane p24 trafficking protein 7)
- BABAM2 (BRISC and BRCA1 A complex member 2)
- TRIM11 (tripartite motif containing 11)
- TTC7B (tetratricopeptide repeat domain 7B)
- FASTKD5 (FASTK mitochondrial RNA regulator 5)
- REEP3 (receptor accessory protein 3)
- ELOC (elongin C)
- EIF2B1 (eukaryotic translation initiation factor 2B subunit alpha)
- YTHDF3 (YTH N6-methyladenosine RNA binding protein F3)
- RPL29 (ribosomal protein L29)
- ZNF610 (zinc finger protein 610)
- ARRDC2 (arrestin domain containing 2)
- REM2 (RRAD and GEM like GTPase 2)
- EGFLAM (EGF like, fibronectin type III and laminin G domains)
- ANKIB1 (ankyrin repeat and IBR domain containing 1)
- MOAP1 (modulator of apoptosis 1)
- BHMT (betaine--homocysteine S-methyltransferase)
- RRH (retinal pigment epithelium-derived rhodopsin homolog)
- EHMT2 (euchromatic histone lysine methyltransferase 2)
- MND1 (meiotic nuclear divisions 1)
- THAP8 (THAP domain containing 8)
- ICAM1 (intercellular adhesion molecule 1)
- BMPER (BMP binding endothelial regulator)
- TEKTIP1 (tektin bundle interacting protein 1)
- FECH (ferrochelatase)
- RARS1 (arginyl-tRNA synthetase 1)
- FCRLB (Fc receptor like B)
- TNFSF13B (TNF superfamily member 13b)
- TSPAN6 (tetraspanin 6)
- PIK3CB (phosphatidylinositol-4,5-bisphosphate 3-kinase catalytic subunit beta)
- GATD1 (glutamine amidotransferase class 1 domain containing 1)
- FAM133A (family with sequence similarity 133 member A)
- TMEM158 (transmembrane protein 158)
- IDH3B (isocitrate dehydrogenase (NAD(+)) 3 non-catalytic subunit beta)
- SLC39A7 (solute carrier family 39 member 7)
- TSPYL5 (TSPY like 5)
- ATP12A (ATPase H+/K+ transporting non-gastric alpha2 subunit)
- RIBC1 (RIB43A domain with coiled-coils 1)
- NPAS3 (neuronal PAS domain protein 3)
- PILRB (paired immunoglobin like type 2 receptor beta)
- MORN1 (MORN repeat containing 1)
- DDX6 (DEAD-box helicase 6)
- CENPO (centromere protein O)
- TET2 (tet methylcytosine dioxygenase 2)
- CTDSP2 (CTD small phosphatase 2)
- MCM8 (minichromosome maintenance 8 homologous recombination repair factor)
- GSE1 (Gse1 coiled-coil protein)
- RPL4 (ribosomal protein L4)
- SCO1 (synthesis of cytochrome C oxidase 1)
- ADHFE1 (alcohol dehydrogenase iron containing 1)
- MED16 (mediator complex subunit 16)
- SLC1A2 (solute carrier family 1 member 2)
- RAPGEFL1 (Rap guanine nucleotide exchange factor like 1)
- ATP8B1 (ATPase phospholipid transporting 8B1)
- QARS1 (glutaminyl-tRNA synthetase 1)
- PTMA (prothymosin alpha)
- ARSB (arylsulfatase B)
- ANKRD42 (ankyrin repeat domain 42)
- ARFGAP2 (ARF GTPase activating protein 2)
- DNTTIP2 (deoxynucleotidyltransferase terminal interacting protein 2)
